BRD-K86300178
Homo sapiens, Harmonizome dataset LINCS L1000 CMAP Chemical Perturbation Consensus Signatures

Set type: small molecule perturbation
Association: gene-small molecule associations by differential expression of gene following small molecule perturbation
Measurement: gene expression by L1000 assay

Increased expression (97):
PLCB3, HSD17B10, MATK, VRTN, VPS13A, NR2F6, PID1, MAGEB3, DSG1, EXOC6B, APBB2, KPLCE, IL37, IKZF1, CLTC, KCNH4, CRISP3, SLC16A7, EML1, ARL14, TREH, ARL4D, THAP11, GUCA2A, LRRC19,
IFT74, CCDC71, ZG16, PKLR, FAM182A, SAA3P, TASP1, GUCA2B, POF1B, CACNA1B, CYCS, CLDN5, CA12, EPO, SCAMP3, KIF20A, NUP160, PKP2, PNMT, SMR3A, MEP1B, CCL27, ANKRD6, TRPA1, H2BC13,
UQCRB, SLC35D1, SIGLEC8, EIF4G1, RUNX3, CYC1, PSMD4, SSTR2, SLC25A5, LCE2B, ADNP2, ADRA2B, SCN9A, CDHR1, CEACAM7, DNASE1L2, SMPD3, MS4A12, LSM14B, IL18, S1PR2, ACR, TAF1, SOX9, CCNJL,
BTBD3, KRT1, ID4, GDAP1L1, CA4, LAMB4, CHP2, GUCA1A, LMOD1, AGER, GPR45, BTNL3, UNC13A, CEACAM3, CPA4, EPB41L4B, KRT2, PAQR5, CELF3, FGF2, ITGA8, OR3A2

Decreased expression (91):
ENOPH1, MME, CYBC1, SEC14L5, STAG3, NUP85, SGSH, CAMK2G, AGPAT4, TTC4, CCDC86, EDAR, LHPP, TAB1, CCR4, KIF1A, RRP12, CD209, MOG, SLC39A1, LPAR3, BEAN1, BANK1, MVB12B, ODF1,
MBD5, MKNK1, VPREB3, RPS4Y1, C1orf50, SLC30A4, ZNF232, ALDH1A2, HSPA1L, OPRK1, EDEM1, TMC6, CD22, ART1, CDC20, LOC155060, PLSCR3, SELENOP, NCKAP1L, TBX3, RFPL2, IZUMO4, NFRKB, ARR3, CPA2,
ZNF710, NOD1, NCAPD3, SIAH2, DUSP13B, MDM2, TREM1, PLAU, U2SURP, CISH, MUTYH, NEIL1, STK16, METAP1, EGR2, OPHN1, PGS1, THAP9-AS1, CD99, CELP, SLC35E3, CAPZB, ADH5, C1orf105, LYRM9,
CCL17, PROSER1, VPS37C, ZSCAN32, LRP1, MS4A1, GAS7, HEXA, BCAS1, IL1RAPL2, MAPK10, HNRNPDL, MAPK11, RPL26, CD79A, STX11
